Organism: Homo sapiens
Source: Harmonizome dataset NIBR DRUG-seq U2OS MoA Box Gene Expression Profiles
Set type: drug perturbation
Association: gene-drug perturbation associations by differential expression of gene following drug perturbation
Measurement: gene expression by RNA-seq

Increased expression (49):
TGFB1I1, CST3, PPDPF, RPLP2, RPS15, TUBG1, PHPT1, UQCR11, APRT, POLR2L, FAU, RPS16, CDC20, TNNT1, TIMM8B, HSPB1, SNU13, UCK2, RPS18, UBA52, THAP9, LGALS1, LSM7, UBC, NDUFA11,
LMNA, MYL2, ZNF90, CD59, UBE4B, C19orf33, PLEC, RPS12, ELOB, YBX1, TMSB10, NME1, PGP, C12orf57, UQCRQ, SNRPD2, SAFB2, ACYP2, RPP21, RPL31, PSMB3, NDUFB11, ATP6V0B, LAMTOR4

Decreased expression (49):
JPT1, ATP6V0C, OAF, PPP2R5D, SDC3, RAB43, PBRM1, FLNA, ATN1, BMP4, TULP3, ACAP3, ATG13, VPS72, SMG1, EEF2, TLN1, FKBP4, WDR62, SNRNP70, MAPK7, CCNI, PKM, PMF1-BGLAP, NT5DC2,
UBA1, SIPA1, SP100, CLIP3, KPNB1, TAF6L, DPP9, GTF3C5, DHX57, MYBBP1A, ZFYVE19, INPP5J, MRPS2, SRRD, JUND, PFDN1, EEF1A2, MBD1, NCOA1, FSCN1, MRFAP1, LYPD6, COPG1, PPM1G

Set: AB-80-CK34_0.1uM
Dose=0.1uM, 1H-Pyrrole-2,5-dione, 3,4-bis(1-methyl-1H-indol-3-yl)-, Protein Kinase C (PKC) Inhibitors;CDK2/Cyclin E Inhibitors;CDK4/Cyclin D1 Inhibitors targeting CCND1, CCNE1, CDK2, CDK4 (Novartis, 5327655)
Link: https://pubchem.ncbi.nlm.nih.gov/compound/5327655
